Organism: Homo sapiens
Source: CM4AI KOLF21J CRISPRi Gene Perturbation Atlas, Harmonizome

Up-regulated genes (253):
ZNF446, HLX, SIX6, PASD1, FILIP1L, MLN, SLC22A14, FRK, RFPL3, H3C13, DNAH12, ERGIC3, PSG9, STK31, CNBP, BRAT1, H4C2, LEF1, IBSP, IKBIP, WNT7B, TF, ABCG5, CHDH, COX17,
LPA, TXNRD3, C1QL2, TCAP, VAV1, SUN3, C2CD4A, H3C3, HTR4, TCF21, GDF9, HAS1, PRM1, DMRT3, TRPA1, NGB, SLC49A4, ABCG8, DSG1, GRIN1, RGPD3, PPFIBP2, CYLC1, CDC14C, PLA2G12A,
S100G, CHCT1, ACKR2, GHRH, SCRT2, GOLM1, PROSER3, SIGLEC1, TRIM15, GPR22, DPPA3, NDRG1, NWD1, PSG11, WIZ, ATP1A4, SIX3, SPINK14, DPP9, RGCC, WDR93, NIN, EXOC3L1, SLC5A1, FGF17,
TTLL8, SLC10A6, CDH6, LHX2, SIM2, PRSS53, OXT, YIPF7, BANP, FAIM2, OR10G3, OR52H1, ENTPD2, CALML6, PRR35, FMO2, CAPS, PRR29, MS4A5, MPP4, SMPX, C1orf232, SSH2, SIAE, BTLA,
AMN, LY6G5C, VCP, ASAP3, MSX1, ZFP37, FBXO15, HHEX, NHLRC1, PTGER3, COX7B2, PRR15L, KLHL6, SH2D1B, TBXT, SDR16C5, SPDYC, GNG8, MINDY1, CCDC62, PLPPR5, IGFBPL1, UBQLN2, INSC, ARL5C,
SLC22A16, TAS2R3, PLA1A, TPRX1, ZNF626, TAF7L, ABCG2, CDC42EP5, PGA4, FRY, ZPBP, OPTC, SIGLEC15, NRGN, ZCCHC12, LCN1, TMC2, SLC6A18, DEGS2, FAM90A26, RAET1E, H2BC1, FOXP4, MUC17, EXOC3L4,
OC90, HMGCLL1, KLK3, RELA, CD300LG, MTPN, CLEC4C, EFCC1, AZU1, IL17B, MRPS10, FAM240C, C22orf42, CC2D1B, LMX1B, ZNF41, WFDC1, RNF152, SPDEF, TEX46, ABCC11, TBPL2, STING1, SPMIP11, CCL23,
CIZ1, MILR1, ZNF593OS, C17orf78, CKM, MROH8, SPRR2F, IER2, SLC16A12, HMX1, RSPH10B, ETV4, SPATA31F3, TRPM1, SLC7A9, CYP51A1, NPBWR1, ACD, U2SURP, DNAJC12, OR9Q1, PPP1R27, TUBGCP3, RIN1, OR52E5,
MANSC4, ANGPTL8, FGF9, BPIFB3, ORM2, DDI2, MTTP, DBH, C9orf152, SMCO3, GJB5, NRROS, ROBO3, CHRNA6, PMP2, BDH2, SLC17A3, TUBB1, VAPB, TSGA13, ERCC1, TAMALIN, CHMP3, MPL, ADGRF1,
GOLGA6C, DUSP4, TASOR2, KCNE1, ANXA1, GOLGA6L7, NMUR1, SLC5A4, LY96, RASAL3, FAM81B, GPR19, IL31RA, ARHGAP15, LIPH, GPBAR1, SLITRK1, OR51M1, HKDC1, EXOC3, CCDC42, CCDC14, IL4I1, MACO1, OVOL3,
IL33, AFF1, GYPB

Silenced gene: CYB561D2
